NDEL1
Homo sapiens, CM4AI KOLF21J CRISPRi Gene Perturbation Atlas, Harmonizome

Up-regulated genes (288):
NPFF, LRRC31, OXGR1, NIPAL3, ZNF804B, SLC16A8, NUTM2D, ISL2, NOL7, GFI1B, VCX3A, LRRC71, NIM1K, CHRNB4, KRT8, FAM163B, MAB21L3, ARHGEF25, CYBB, DYNAP, ART4, BTN1A1, HIGD1C, SRP19, OVOL1,
TMEM14A, ITPRID1, ADORA3, C22orf42, GPR22, FAM9B, SLFN12L, MITF, PCDHA4, ECT2L, PRR3, OR52H1, RNASE6, NPY2R, ANGPTL8, ALPG, PSTPIP1, ALX3, SPDYC, ST6GALNAC2, H2BC26, DKK2, LYNX1, IRF8, C2orf72,
SP6, HTR3E, TP63, HCST, CYP3A43, TMEM229B, TM4SF1, ENTPD8, LINC02798, MAGT1, GPRC6A, KCNMB1, PABPC1L2A, CCDC83, CTXND2, FLYWCH1, NPAP1, ARL13B, ICAM1, SLC17A8, MT3, PCDH20, NLRP10, ADRA2A, CIB4,
GSDMA, ALOX15B, IBSP, CHSY3, EPOP, CCDC178, CNTD1, PSMA8, PRDM9, OR52A5, GPX1, OPRK1, TMPRSS4, OSGIN1, KLK12, MORN3, MIDN, TC2N, ACOT1, SVEP1, TKTL1, GDPD3, CRADD, PPEF2, AURKC,
H3C3, SYK, THBD, SBK2, UTS2R, H1-6, OIT3, STAB1, WFDC9, LCA5L, ASIC4, ACSBG2, PELI3, ETNPPL, MAP7D2, MXD4, ADAD2, PIGT, NTSR2, RHEX, MITD1, MEST, RTL5, BSND, GPN2,
UPB1, CORIN, RIBC1, NOD2, R3HDML, PTGDR2, TMEM120A, CCDC38, RBM4B, GATA2, C2CD2L, TIGIT, C19orf84, CD99L2, GALNT15, PON3, S100G, KLK6, NONO, TM4SF19, CORO1C, ART1, PRELP, GRM2, TFCP2L1,
LOC107986837, LPA, SPNS2, RDH16, IFITM3, SSBP1, HEPHL1, OR2L2, RBM11, MS4A4A, EFNA3, RGS10, ERAS, ZNF831, MAGEF1, SLC6A19, RELN, TPH2, CCDC116, STPG4, LRRC73, TOMM6, ACER1, OR4D9, OVCH1,
RPL3L, SLA2, TESPA1, NANOS3, PRB2, HES3, PARP10, ZNF705D, CCN3, OR56A1, THAP7, AGTR1, CLCF1, GATA4, NME5, DEFB131B, GNG14, SPARCL1, CIMAP1D, GPR146, ACLY, FAM24B, MFSD6L, CCDC125, ZNF703,
OR56A4, TMEM260, APLN, BMPR2, SP5, H2BC21, DLX4, C3orf80, PMP22, TYMS, STEAP1B, SMIM31, NAT16, CCDC13, PDE6C, PSD4, HIP1R, ENTHD1, B3GNT4, LOX, SLC6A12, GPR171, HLX, TBXT, TMPRSS6,
TBC1D28, ERICH4, DHH, ST8SIA1, SLX4IP, SHROOM2, CHI3L2, ABCB5, OR2F1, MMP17, NTPCR, ZCCHC18, MRPS30, STRA8, CSNK2B, MAS1, RBPJL, SGCG, GLOD5, SLC6A2, FAM167A, LOXHD1, FCAR, SMIM5, TEX48,
PRPH2, DNAJC4, GOLGA6L4, CARD9, MYH7B, PVALB, CYP26C1, NME8, TNFRSF18, MMP24, CCDC184, OSBPL11, MYO3B, ADGRG7, AMY1A, COXFA4L2, SLCO1C1, GIMAP7, ACSL1, KDELR3, FMO1, TPX2, CTXND1, LKAAEAR1, ZNF670,
KLK7, TNR, CLIC3, GOLGA8K, STARD6, VWC2L, TRARG1, KLF4, CYCS, C7orf33, ANKRD22, CATSPERH, THEMIS
